Organism: Homo sapiens
Source: Harmonizome dataset LINCS L1000 CMAP Signatures of Differentially Expressed Genes for Small Molecules
Set type: small molecule perturbation
Association: gene-small molecule associations by differential expression of gene following small molecule perturbation
Measurement: gene expression by L1000 assay

Increased expression (47):
CXCL1, HLA-DPB1, MEF2C, IFITM3, CLDN10, MYO5C, 1060P11.3, CST3, PRAME, SERPINB9, SERPINA5, CYBA, HOXC6, SPON1, COL6A1, ELOVL2, GRB14, CILP, AGR2, NYNRIN, TNC, CXCL8, SERPINE2, COL6A3, SLC1A1,
IFI44, IFITM2, PECR, PLS3, RETREG1, IFITM1, SERPINA3, GAS7, CASP2, PDZK1, COL15A1, CFB, AGT, COL6A2, WFDC2, ALDH1A1, CP, MYLK, CHL1, PLSCR1, DDAH1, COL5A2

Decreased expression (32):
- CEBPB (CCAAT enhancer binding protein beta)
- ADM (adrenomedullin)
- TUBA4A (tubulin alpha 4a)
- C6orf62 (chromosome 6 open reading frame 62)
- ID3 (inhibitor of DNA binding 3)
- IGHM (immunoglobulin heavy constant mu)
- HES1 (hes family bHLH transcription factor 1)
- NET1 (neuroepithelial cell transforming 1)
- RPP38 (ribonuclease P/MRP subunit p38)
- DNAJB1 (DnaJ heat shock protein family (Hsp40) member B1)
- SDC1 (syndecan 1)
- KRT23 (keratin 23)
- TRIM29 (tripartite motif containing 29)
- DEGS1 (delta 4-desaturase, sphingolipid 1)
- IGL (immunoglobulin lambda locus)
- SST (somatostatin)
- CD24 (CD24 molecule)
- MYC (MYC proto-oncogene, bHLH transcription factor)
- IGKV4-1 (immunoglobulin kappa variable 4-1)
- ZFP36L2 (ZFP36 like 2 zinc finger CCCH-type)
- ID1 (inhibitor of DNA binding 1)
- KANK1 (KN motif and ankyrin repeat domains 1)
- TES (testin LIM domain protein)
- LYPLA1 (lysophospholipase 1)
- CXCL14 (C-X-C motif chemokine ligand 14)
- MAFF (MAF bZIP transcription factor F)
- JAG1 (jagged canonical Notch ligand 1)
- CDC42EP3 (CDC42 effector protein 3)
- SLC30A1 (solute carrier family 30 member 1)
- S100A9 (S100 calcium binding protein A9)
- IER5 (immediate early response 5)
- SLPI (secretory leukocyte peptidase inhibitor)

Gene list: BRD-K79090631_CGP-60474_SKBR3_3_h_0.04_um
